Gene set: GSE179002_3_v_7_caprin1_mouse
Species: Mus musculus (genes given as human orthologs)
Database: Harmonizome dataset RummaGEO Gene Perturbation Signatures
Description: rna seq wt 8h rep embryonic stem cells (escs) alpha amanitin time escs vs rna seq caprin1 ko clone 4h rep 1 embryonic stem cells (escs) alpha amanitin time caprin escs (RummaGEO, )
Study: GSE179002
Link: https://rummageo.com/term-search?q=GSE179002
Set type: gene perturbation
Association: gene-gene perturbation associations by differential expression of genes across RNA-seq samples from NCBI GEO
Measurement: gene expression by RNA-seq

Increased expression (1413):
ABCA5 ABCB7 ABCC1 ABCD3 ABCF1 ABHD12 ABHD5 ABI1 ACADL ACADM ACBD3 ACIN1 ACSL1 ADAM10 ADAM15 ADAM19 ADD1 ADH7 AFF1 AFF4 AFG2A AGA AGMO AJUBA AKAP11
AKAP12 AKAP8 AKAP8L AKT1S1 AKT2 ALDH1L1 ALDH1L2 ALDH3A1 ALG5 ALOX5AP ALPL AMOTL2 ANKRD12 ANKRD13A ANKRD17 ANKRD34B ANKRD44 ANO6 ANXA4 ANXA7 AP1S1 AP3B1 AP3B2 AP3S1 APH1B
APOB AQP3 ARCN1 ARF3 ARF4 ARFIP1 ARHGAP10 ARHGAP11A ARHGAP18 ARHGAP21 ARHGEF10 ARHGEF26 ARHGEF5 ARIH2 ARL1 ARL6IP5 ARL8A ARL8B ARPC2 ARPC3 ARSB ASAH1 ASCC3 ASXL1 ATAD2
ATF1 ATF3 ATF4 ATF5 ATF6 ATP2A2 ATP5IF1 ATP5ME ATP5PD ATP5PO ATP6V1C1 ATP6V1D ATP6V1G1 ATRX ATXN2 ATXN2L AUP1 B2M B4GALNT1 B4GALT6 BAG1 BAG2 BAG5 BAIAP2L1 BCAP31
BCAS3 BCL10 BCLAF1 BEND3 BGN BHLHE40 BHLHE41 BICC1 BLTP3B BLVRB BLZF1 BMAL1 BMP6 BMPER BPTF BRD2 BRD4 BRD8 BRDT BRIP1 BRMS1 BRPF1 BST2 C11orf24 C1orf116
C6orf89 C9orf78 CA2 CA8 CAB39 CACTIN CACUL1 CALB1 CALM1 CALR CALU CAMK1 CAMK2N1 CANX CAPN1 CARMIL1 CARS1 CASC3 CAVIN4 CBLL1 CCDC120 CCDC172 CCDC184 CCDC186 CCDC59
CCDC6 CCDC66 CCDC71L CCDC88B CCDC9 CCK CCN1 CCNE2 CCNK CCNL1 CCNYL1 CCPG1 CCSAP CD164 CD9 CDC5L CDC6 CDC73 CDCA3 CDCA4 CDIPT CDK11B CDK12 CDK9 CDKAL1
CDR2 CDV3 CEBPB CECR2 CEMIP CEP128 CEP164 CEP57 CEP83 CFAP43 CFAP69 CFDP1 CGGBP1 CHAF1A CHAF1B CHD1 CHEK1 CHERP CHIC2 CHMP4B CHN2 CHST12 CITED2 CIZ1 CKAP2L
CLCN5 CLGN CLINT1 CLK1 CLK3 CLK4 CLN8 CLTA CLTB CMPK2 CNOT2 CNOT4 COBLL1 COG5 COG6 COL13A1 COL27A1 COL6A1 COL6A2 COL6A3 COLGALT1 COMMD10 COMT COPB2 COPG1
COPZ2 COX5B COX6A1 COX6C COX7B CPD CPEB2 CPEB4 CPNE8 CPSF3 CPSF7 CREBBP CRELD2 CRIM1 CRLS1 CRY2 CRYAB CRYBG2 CSGALNACT1 CSGALNACT2 CSRNP1 CTCF CTCFL CTDP1 CTDSPL2
CTH CTIF CTNNA1 CTSA CTSB CTTN CTXND1 CUL3 CUL4B CUL5 CWC15 CWC22 CWC25 CWC27 CXCL16 CYB5R1 CYB5R3 CYTH2 DAB2 DACT2 DAD1 DAP DAZAP1 DAZL DBF4
DBR1 DCAF1 DCAF6 DDIAS DDRGK1 DDX20 DDX23 DDX24 DDX3X DDX42 DDX46 DDX5 DDX50 DEK DENND1A DENND4A DENND5A DENR DGKE DGKH DHRS3 DHX15 DHX33 DHX40 DIAPH2
DIDO1 DIS3L DKK1 DLC1 DNAJB11 DNAJB12 DNAJB6 DNAJB9 DNAJC1 DNAJC11 DNAJC21 DNAJC25 DNAJC8 DNM2 DNMT3L DNTTIP2 DOCK1 DOCK10 DOCK8 DOK2 DOP1B DPEP1 DPEP3 DPH6 DPP4
DPP7 DPPA2 DPY30 DRAM1 DROSHA DSE DSN1 DTL DTNBP1 DTX4 DUSP1 DUSP10 DUSP11 DUSP16 DUSP23 DUSP3 DUSP9 DYM DYNC1LI1 DYRK1A E2F1 E2F8 EBF1 EBP ECHDC2
EDA EDF1 EEA1 EED EEF2 EEFSEC EGR3 EHD4 EIF2A EIF2AK2 EIF2S2 EIF3A EIF4B EIF4E EIF4E2 EIF4G1 EIF5 ELAC1 ELF3 ELL2 ELOA ENOX2 ENPP1 EOGT EOMES
EPB41L3 EPC1 EPC2 EPHA2 EPHA4 EPRS1 EPS15L1 EPS8 EPS8L2 ERCC6 ERGIC2 ERLEC1 ERLIN1 ERO1B ESF1 ESYT2 ETF1 ETFA ETS2 EVC2 EWSR1 EXOC5 EXOC6 EXOC8 EXOSC10
EXT2 F2R FABP3 FAM110C FAM114A1 FAM114A2 FAM133B FAM204A FAM20A FAM25A FAM3C FAM50A FAR2 FBRSL1 FBXO15 FBXO30 FBXO33 FBXO34 FBXO5 FCGRT FECH FER FERRY3 FEZ2 FGFR1OP2
FHL2 FIG4 FKBP15 FKBP2 FLRT3 FLVCR2 FMO1 FNBP4 FNDC5 FNIP1 FOLR1 FOXF1 FOXJ3 FOXM1 FOXN2 FOXN3 FOXO1 FRMPD1 FTH1 FTL FTO FUBP3 FUS FUT1 FZD4
FZD5 GABARAP GABPA GABPB1 GADD45A GADD45G GAR1 GARRE1 GARS1 GAS2L3 GATAD2B GBA1 GCC2 GCLC GCLM GCSH GFOD1 GFPT1 GGNBP2 GGTA1 GHRL GLIPR1 GLTP GMEB2 GNAI2
GNG10 GNL3 GNPNAT1 GOLGA2 GOLGA4 GOLM2 GOLPH3 GPAT3 GPR39 GPR50 GPX2 GPX3 GPX4 GRB2 GSDMD GSN GSPT1 GSR GTF2A1L GTF2F1 GTF2H1 H1-2 H3-3B HAPSTR1 HAUS6
HAUS7 HEATR5A HECTD2 HELQ HIC2 HIF1A HINT1 HK2 HM13 HMMR HMOX1 HNRNPA2B1 HNRNPA3 HNRNPAB HNRNPC HNRNPD HNRNPDL HNRNPF HNRNPH2 HNRNPK HNRNPL HNRNPM HNRNPUL1 HNRNPUL2 HOXB1
HS6ST1 HSP90AB1 HSP90B1 HSPA14 HSPA5 HSPA8 HSPA9 HTATIP2 HTATSF1 HTRA1 HYCC2 HYOU1 IARS1 ICOSLG IDH1 IFI27L2 IFIH1 IFNGR1 IFRD1 IFT43 IFT46 IFT57 IGBP1 IGF2BP1 IGSF8
IKBIP IKZF5 IL13RA1 IL17RA IL1RN IL23A IL33 ILF3 IMMT IMPDH1 INCENP ING2 ING3 INO80 INPP5A INTS7 IPPK IQGAP3 IQSEC1 IQSEC2 IRAK1 IRAK3 IRF7 ISG15 ISLR2
ITPR2 ITPRID2 IWS1 JADE1 JAK1 JAM2 JDP2 JMJD6 JMY KAT5 KAT6A KAT6B KAT7 KBTBD11 KBTBD2 KCMF1 KCNAB3 KCNC1 KCNK1 KCNK10 KCNK13 KCTD9 KHDRBS1 KHSRP KIDINS220
KIF4A KIF5B KIZ KLF10 KLF16 KLF2 KLF3 KLF4 KLF6 KLF9 KLHL31 KLKB1 KMT5B KPNA1 KRR1 KTN1 KYAT3 L1TD1 LAMTOR2 LAP3 LARP1B LARP4 LARP7 LAS1L LATS1
LCE6A LCP2 LEMD3 LGALS3BP LGALS4 LGALS8 LGMN LIF LIFR LIG1 LIMA1 LIMCH1 LIN7C LIN9 LIPA LIPG LMAN1 LMNA LMO4 LONP2 LONRF1 LPL LRATD1 LRIG1 LRPAP1
LRPPRC LRRC27 LRRC58 LRRC59 LRRC8C LRRFIP2 LSM12 LTA4H LUC7L2 LYN LYSET LYSMD3 M6PR MACC1 MACIR MAD1L1 MAFG MAFK MANF MAP2K7 MAP4 MAP4K3 MAP7 MAPK1IP1L MAPK3
MAPK8 MAPKAPK5 MAPRE2 MARCHF7 MASTL MAX MBP MCFD2 MCL1 MCM2 MCM4 MEAF6 MED1 MED12L MED13L MED26 MEF2A MEF2D MEP1B MESD MFN1 MFSD1 MIA2 MIA3 MICAL2
MICU1 MINDY2 MIPEP MIS18BP1 MKRN2OS MLEC MME MNT MOB1B MOB3B MPHOSPH10 MPHOSPH6 MPPED2 MPZL2 MRPL42 MRPS15 MRPS21 MRPS5 MRTFA MTDH MTHFD2 MTMR10 MTMR2 MTREX MTSS1
MTUS2 MYCN MYH9 MYL12B MYLK4 MYO1C MYO1D MYO5B MYO7A MYSM1 NAA15 NAAA NAGPA NANS NARS1 NBAS NCKAP1L NDEL1 NDRG2 NDUFS5 NDUFS6 NEDD9 NEK2 NEK7 NFE2L1
NFE2L2 NFIA NFX1 NFYC NIBAN1 NKD2 NKX6-1 NMD3 NMT2 NOC2L NOLC1 NOP14 NOP56 NOP58 NOSTRIN NPAT NPFFR1 NPTN NR1D2 NR4A1 NR4A3 NRDC NRG1 NRIP1 NRN1
NSD3 NSFL1C NSRP1 NSUN2 NT5DC3 NUCB1 NUCB2 NUCLEOLIN NUDT4 NUDT9 NUFIP1 NUFIP2 NUP153 NUP160 NUP50 NUP62 NUS1 OCRL OGA OGDH ONECUT1 OS9 OSBPL9 OSER1 OSTF1
OSTM1 OTUD6A OXR1 P3H3 PABPC1 PABPC4 PACSIN2 PAF1 PANK3 PARD3 PARD6B PARN PARP10 PARP12 PARP14 PARP9 PATJ PATL1 PBDC1 PCBP1 PCBP2 PCDH19 PCF11 PCGF5 PCNT
PCYT1A PDE8A PDHA1 PDIA3 PDIA4 PDPN PDZK1 PECAM1 PER2 PET117 PFKFB2 PFN1 PGM1 PGRMC2 PHF3 PHKG1 PHLDA1 PHLPP1 PHOSPHO1 PHTF2 PI4K2B PI4KA PIAS2 PIK3AP1 PIK3CB
PIN4 PIP5K1C PITPNA PITPNB PITRM1 PKLR PKM PKN1 PKN2 PKP4 PLA2G4C PLAUR PLCB4 PLEKHF2 PLEKHG3 PLK3 PMEPA1 POLA1 POLR1D POLR1F POLR2J POLR3D POR POU2F1 POU3F1
POU5F1 PPA2 PPAN PPAT PPFIBP2 PPIG PPIH PPM1A PPM1D PPM1H PPP1CB PPP1R10 PPP1R15A PPP1R16B PPP1R2 PPP2R2A PPP2R2D PPP4R2 PPP4R3B PPRC1 PPT1 PRAF2 PRDM10 PRDM2 PRELID1
PRELP PRIM2 PRKAA1 PRKAR2A PRKCA PRKCE PRKX PRMT2IP PROS1 PRP4K PRPF3 PRPF38B PRR5 PSAP PSMD7 PTBP1 PTBP3 PTGER4 PTGFRN PTMA PTP4A1 PTP4A2 PTPN12 PTPN13 PTPN2
PTPN21 PTPN23 PTPRA PTPRK PTPRM PTPRU PXK PYCR1 QRICH1 RAB11FIP1 RAB11FIP5 RAB2A RAB33B RAB35 RAB3IP RAB5C RAB7A RAB8A RABGAP1L RABGEF1 RABGGTB RAC1 RAD21 RAD23B RAI14
RANBP2 RAP1B RAPGEF1 RAPGEF2 RAPH1 RASA2 RASGRF2 RASSF8 RB1CC1 RBBP6 RBBP8 RBIS RBM15 RBM17 RBM18 RBM25 RBM33 RBM39 RBM47 RBM48 RBM6 RBM8A RBSN RCN1 REEP6
REL RELA RELB RELT RENBP RESF1 RETREG1 RFC1 RFTN2 RGS4 RHOA RHOQ RICTOR RIGI RIMS4 RIOK1 RIPK1 RLIM RNASE4 RNASEK RNF111 RNF115 RNF126 RNF13 RNF146
RNF17 RNF19A RNF19B RNF4 RNF6 ROCK1 RORA RPF1 RPL11 RPL13A RPL17 RPL21 RPL22 RPL23 RPL27A RPL28 RPL29 RPL3 RPL30 RPL32 RPL35A RPL36AL RPL4 RPL5 RPL7A
RPN1 RPP25 RPS13 RPS23 RPS24 RPS25 RPS26 RPS27A RPS29 RPS3A RPS6KA4 RPS7 RPSA RRAS2 RRBP1 RRM2 RSAD2 RSPH4A RSRC1 RTP4 RTRAF RUNX1 RYBP RYR1 S100A16
SAFB2 SAMD9L SAMTOR SAP18 SARS1 SART1 SART3 SASH1 SCAF4 SCAF8 SCEL SCP2 SCYL1 SDAD1 SDC4 SDE2 SDF4 SEC11C SEC23A SEC24D SEC31A SEC62 SEC63 SELENOF SELENOM
SELENOS SELENOW SENP2 SERBP1 SERF2 SERTAD2 SETD1A SETD2 SF1 SF3A2 SF3B2 SFR1 SFRP5 SFXN1 SGMS2 SHCBP1 SHISA5 SHMT2 SIAH2 SIPA1L1 SIRT1 SLC13A5 SLC18B1 SLC20A1 SLC25A31
SLC25A46 SLC30A1 SLC38A10 SLC38A2 SLC39A13 SLC39A2 SLC39A8 SLC3A2 SLC40A1 SLC44A3 SLC6A8 SLC7A1 SLC7A2 SLK SLMAP SLTM SLU7 SLX1A SMAD2 SMAD7 SMAP2 SMARCA1 SMARCA2 SMARCA5 SMC1A
SMC2 SMC3 SMC6 SMG5 SMG6 SMNDC1 SMURF1 SNAPC5 SNRNP48 SNRNP70 SNRPD1 SNX16 SNX30 SNX4 SNX9 SOD1 SORD SOX1 SP100 SP2 SP3 SP4 SPAG7 SPECC1 SPEN
SPP1 SPRTN SPTY2D1 SRCAP SRF SRFBP1 SRP19 SRP68 SRP72 SRPK2 SRRM1 SRRM2 SRSF4 SRSF5 SSR3 SSRP1 ST13 STAB2 STAM2 STAT1 STAT4 STAU1 STIL STK17B STOX2
STRA6 STRA8 STRBP STX7 STX8 SUCLA2 SUCLG2 SUDS3 SUMF1 SUPT5H SURF6 SVIL SWI5 SYAP1 SYCE1 SYCP2 SYDE2 SYF2 SYNCRIP SYNJ1 SYNPO2L TAB2 TAB3 TADA2B TAF15
TAF1D TAF3 TAF4B TAF7 TAF7L TAMALIN TANC2 TAOK3 TARS1 TATDN2 TAX1BP1 TBC1D15 TBC1D31 TBC1D5 TBC1D8B TBC1D9B TBK1 TC2N TCERG1 TCF25 TDRD7 TDRD9 TECR TEK TENT4A
TENT4B TENT5A TERF1 TFPI TGFBR2 THAP1 THBD THOC1 THUMPD1 THYN1 TIMELESS TIMP2 TIMP3 TINAGL1 TIPIN TKT TLE3 TLE5 TLK1 TLK2 TLR3 TM9SF3 TMC3 TMEM11 TMEM168
TMEM231 TMEM45A TMEM68 TMEM87A TMF1 TMOD3 TMSB10 TNFAIP3 TNFRSF21 TNFSF12 TNIP1 TNK2 TNNT1 TNPO3 TOLLIP TOMM34 TOMM6 TOP1MT TOPORS TOR1AIP2 TOR3A TPCN1 TPM3 TRAF6 TRIM2
TRIM24 TRIM33 TRIM36 TRIML1 TRIML2 TRMT10A TRMT2B TRPM6 TRPT1 TRPV4 TSC22D2 TSLIG3A TSPAN18 TSPAN9 TSPYL2 TTC13 TTC17 TTC39B TUT7 TXNDC17 U2AF1 U2SURP UACA UBA5 UBALD1
UBAP2 UBAP2L UBE2D3 UBE2M UBE2Q2 UBE2S UBXN1 UBXN2A UBXN4 UBXN8 UFM1 UGCG UGDH UPF3A UPP1 USO1 USP1 USP16 USP18 USP27X USP32 USP36 USP43 USP48 USP53
USP54 USP7 USP8 UTP3 UXS1 VAMP8 VAPA VDAC1 VEGFA VIT VMA21 VNN1 VPS13B VPS26A VPS29 VPS41 VPS4A VPS8 VTI1A VWA8 WAC WASHC2C WASHC4 WASHC5 WBP11
WBP2 WDR26 WDR38 WDR43 WDR44 WDR45 WDR83OS WFS1 WIPI1 WSB1 WSB2 WTAP WWC2 XPNPEP1 XRN2 YAF2 YEATS4 YPEL5 YRDC YTHDC1 YTHDF1 YTHDF2 YTHDF3 YWHAH ZBTB1
ZBTB2 ZBTB20 ZBTB21 ZBTB35 ZBTB43 ZBTB44 ZBTB7A ZBTB7C ZC3H11A ZC3H13 ZC3H14 ZC3H15 ZC3H18 ZCCHC9 ZDHHC15 ZDHHC5 ZFAND2A ZFAND5 ZFP37 ZFP91 ZFX ZIC2 ZMPSTE24 ZNF106 ZNF317
ZNF367 ZNF384 ZNF597 ZNF622 ZNF628 ZNF653 ZNF655 ZNF800 ZNHIT1 ZSCAN25 ZSWIM6 ZWINT ZZZ3

Decreased expression (323):
AASDH, ACTG1, ACVR1B, ADAMTS7, ADAT1, AFF2, ALDH1A2, AP4B1, ARMC10, ARPC1A, ARRDC3, ATP5MF, ATXN1L, ATXN7L3B, B3GALNT2, BAHCC1, BANP, BBC3, BBS10, BBX, BCL7A, BICD1, BICDL1, BMF, BRAT1,
BRD3, C1orf122, C2CD3, C7orf25, CACNG4, CAMTA2, CCDC14, CCDC77, CCNG2, CDCA7, CDH24, CDKN1C, CDS2, CEP68, CEP97, CHCHD2, CHFR, CHRNA4, CHTF8, CLCN3, COQ6, CREB1, CSRNP3, CTF1, CTNNB1,
CXorf58, CYBC1, DAB2IP, DCP2, DDIT4, DDX19B, DDX56, DENND11, DET1, DGKD, DGUOK, DMRTA2, DNAJA3, DND1, DPYSL5, DUSP18, DUSP22, DVL3, DZIP3, EDC3, EFNA2, EME2, EMG1, ENDOV, EP300,
EPHB4, EPM2AIP1, ESPL1, EXO5, FAM110A, FAM117A, FAM171A2, FAM185A, FAM216A, FAM53B, FAM53C, FBXL18, FBXL20, FIGN, FIGNL1, FIGNL2, FOXO4, FREM2, FRYL, GABRP, GCH1, GEMIN6, GEN1, GNPAT, GPR173,
GPRASP1, GPRC5C, GRK6, GTF2E1, GTF2H3, HAP1, HARBI1, HDX, HEATR6, HELZ, HGH1, HIF3A, HMGB2, HOMEZ, HOOK3, ID3, IGF2, IGHMBP2, IKBKG, ING4, INTS2, INTS8, IQCC, JPT1, JRK,
KCNA5, KDM2A, KDM7A, KIRREL1, KLHL25, KLHL42, KLHL8, LBR, LDB1, LLGL1, LMLN, LONRF2, LRRC14, LRRC61, LRRCC1, LZTS2, MAP9, MARF1, MAVS, MBLAC1, MBNL3, MCAT, MCF2L, MDFI, METTL4,
MFAP3, MIB1, MMACHC, MPLKIP, MRPL49, MTCL2, MUS81, NARF, NCKAP1, NDFIP1, NDST2, NDUFAF1, NEMP1, NFATC4, NGRN, NOL4L, NRBP1, NSD1, NUP62CL, OGT, ORMDL3, OVCA2, OXLD1, PABPC4L, PANK2,
PATZ1, PCDHA10, PCNX4, PDE6A, PDE7A, PDXP, PIGM, PIK3R4, PLEKHA8, PLPPR3, PLXNB1, POLRMT, POT1, PPP1R26, PPP1R3B, PRDM11, PRKD2, PRKD3, PRMT9, PRR12, PRR14L, PRSS8, PRTG, PSKH1, PSMB4,
PSMG3, PTRH2, PWWP3A, PYGO2, RAB11FIP3, RAB39B, RAB5B, RABGAP1, RAD1, RBBP9, RCCD1, RETREG3, RFX3, RGP1, RILPL2, RNF114, RNF121, RNF145, RNF170, RNF38, ROR2, RPL22L1, RPS6KA2, RSBN1, RTL6,
RUBCN, SCRN2, SCRN3, SDHAF1, SENP7, SENP8, SERINC5, SETX, SHC3, SHPRH, SIRT4, SKA2, SLC22A17, SLC43A2, SLX4IP, SMAD6, SMARCAD1, SMIM12, SNRPB, SOX13, SREK1IP1, SRL, STAT5B, STOML1, STXBP4,
SUFU, SYNGR3, SYNRG, SYT14, TCTA, TERT, TET1, TET3, TFAP2C, THAP3, THNSL1, THTPA, TIMCC, TMEM132A, TMEM229A, TMEM230, TMX2, TNPO2, TNRC6B, TOR4A, TRAPPC4, TRIL, TRIM23, TRMT1L, TRUB2,
TSGA10, TSLIG2, TSTD2, TTBK2, TTC23, TUBGCP4, UBLCP1, ULK2, USF1, USP19, USP21, USPL1, VEZT, VPS37A, WDCP, WDFY2, WDR73, WRN, XIAP, XPNPEP3, YBEY, ZBTB26, ZBTB37, ZBTB5, ZBTB8B,
ZCCHC3, ZFP41, ZFP90, ZFYVE1, ZKSCAN8, ZNF174, ZNF239, ZNF280C, ZNF322, ZNF324, ZNF354C, ZNF358, ZNF397, ZNF512, ZNF516, ZNF518B, ZNF638, ZNF664, ZNF768, ZNF8, ZSCAN21, ZSWIM3, ZYG11B
